Organism: Homo sapiens
Source: Harmonizome dataset Carcinogenome Chemical Perturbation Carcinogenicity Signatures
Set type: small molecule perturbation
Association: gene-small molecule perturbation associations by differential expression of gene following small molecule perturbation
Measurement: gene expression by L1000 assay

Increased expression (52):
- ABCC5 (ATP binding cassette subfamily C member 5)
- PPARG (peroxisome proliferator activated receptor gamma)
- AMDHD2 (amidohydrolase domain containing 2)
- P4HTM (prolyl 4-hydroxylase, transmembrane)
- INPP4B (inositol polyphosphate-4-phosphatase type II B)
- MAPKAPK5 (MAPK activated protein kinase 5)
- CCL2 (C-C motif chemokine ligand 2)
- RXYLT1 (ribitol xylosyltransferase 1)
- PNKP (polynucleotide kinase 3'-phosphatase)
- MCOLN1 (mucolipin TRP cation channel 1)
- ANO1 (anoctamin 1)
- NUDT9 (nudix hydrolase 9)
- CARMIL1 (capping protein regulator and myosin 1 linker 1)
- NFIL3 (nuclear factor, interleukin 3 regulated)
- GARRE1 (granule associated Rac and RHOG effector 1)
- E2F2 (E2F transcription factor 2)
- UBQLN2 (ubiquilin 2)
- INTS3 (integrator complex subunit 3)
- LPAR2 (lysophosphatidic acid receptor 2)
- HERC6 (HECT and RLD domain containing E3 ubiquitin protein ligase family member 6)
- MAP7 (microtubule associated protein 7)
- ADRB2 (adrenoceptor beta 2)
- AGL (amylo-alpha-1,6-glucosidase and 4-alpha-glucanotransferase)
- CXCL2 (C-X-C motif chemokine ligand 2)
- RRS1 (regulator of ribosome synthesis 1)
- NR3C1 (nuclear receptor subfamily 3 group C member 1)
- DYNLT3 (dynein light chain Tctex-type 3)
- HDGFL3 (HDGF like 3)
- EPHA3 (EPH receptor A3)
- RPP38 (ribonuclease P/MRP subunit p38)
- HSPA1A (heat shock protein family A (Hsp70) member 1A)
- VAV3 (vav guanine nucleotide exchange factor 3)
- GATA3 (GATA binding protein 3)
- MSRA (methionine sulfoxide reductase A)
- PLPP3 (phospholipid phosphatase 3)
- GPER1 (G protein-coupled estrogen receptor 1)
- SERPING1 (serpin family G member 1)
- CHMP6 (charged multivesicular body protein 6)
- CNPY3 (canopy FGF signaling regulator 3)
- EVL (Enah/Vasp-like)
- TNIP1 (TNFAIP3 interacting protein 1)
- DNAJC1 (DnaJ heat shock protein family (Hsp40) member C1)
- DDX43 (DEAD-box helicase 43)
- MYO5C (myosin VC)
- FZD7 (frizzled class receptor 7)
- PTPN20 (protein tyrosine phosphatase non-receptor type 20)
- ADGRE5 (adhesion G protein-coupled receptor E5)
- GNAI1 (G protein subunit alpha i1)
- DNAJB2 (DnaJ heat shock protein family (Hsp40) member B2)
- TNNT3 (troponin T3, fast skeletal type)
- CEBPD (CCAAT enhancer binding protein delta)
- RRAGA (Ras related GTP binding A)

Decreased expression (39):
HERPUD1, SLC7A5, RFC2, PECR, ITGAE, NUP93, ITFG1, MRPS2, ST6GALNAC2, UGDH, PSRC1, IDH1, ADI1, RPIA, DERA, TLR4, TOMM34, TCEAL4, CCNB2, GOLT1B, ZW10, VAT1, TCERG1, CRELD2, IARS2,
PCNA, LDHD, ZNF274, CCNB1, MAP4K4, PCK2, DDIT4, CASP7, PROS1, GNAS, SNX11, HEATR1, ATP6V1D, POLD4

Gene set: CRCGN009_HEPG2_24H:P04
sorbic-acid 4.98 um perturbation at 24 h in HEPG2 (Carcinogenome)
